Organism: Homo sapiens
Source: Enrichr library RNAseq Automatic GEO Signatures Human
Set type: genes differentially expressed between conditions of a GEO RNA-seq study

Up-regulated or higher (250):
RFC4 DCTN4 RPF2 HNRNPL CENPU GPN3 MYEF2 TBC1D23 EPB41L2 ZNF395 GMNN THOC1 ARIH1 HAT1 DENND6A FDFT1 VAMP3 UBR7 PGM2 LPP TCERG1 RAD51AP1 CHM PXK PCID2
PAQR3 EXOSC8 GINS1 TMEM97 RUMY1 FUNDC2 PAWR CCSAP PTPN2 GEN1 RPA3 PPM1B ZNF714 USP1 PIK3R4 ORC3 PTPRG CLTA DEK CELF1 RAD21 MTFR2 CENPW HIPK3 DLAT
CDCA5 TPD52 CREB1 MDM4 CCDC150 ATAD5 SRRM1 PDK3 CDC25C NUF2 AURKA KNL1 MCM3 DHTKD1 PPP1CC MMS22L ARHGAP11B CDC6 USP24 NIF3L1 FBXW11 PHF5A FAM217B CEP192 PRPF40A
MTBP NUP58 ARCN1 CCDC34 PLEKHA3 CPAP NAA25 NUCKS1 WDHD1 PRP4K CSE1L ARMC8 CKS2 ILF2 SYNJ2BP CYP51A1 CASC3 CNOT6 HMGXB4 YAP1 CPSF3 CCNA2 RTKN2 SRSF1 RUMY2
USP16 HNRNPK CENPK DIS3 MCM8 SAR1A XRN1 ZNF337 ASH2L BRIP1 ORC1 SUGP2 SASS6 TBC1D31 CEP57L1 CCNK RBBP4 KLHL12 NCAPD3 RMI1 EIF3J MATR3 LSM5 GCNT2 ASXL1
SLC25A36 RAD51 FAM20B ERH MDC1 TARDBP GATC SNRPD1 SRSF4 XRCC2 CENPQ MSH5 HNRNPA2B1 POLE2 BCCIP SIKE1 RUMY4 UBE2T KAT6A MBTPS2 TOP2A KDM1A BCLAF1 ABRAXAS2 SRGAP2C
CREB3L2 RIF1 SMC5 FXR1 HNRNPA3 CEP152 DSN1 SACK1D ARFGEF3 ARL6IP6 OIP5 CENPH YEATS2 ODC1 LBR BRIX1 CENPN HNRNPC MED30 RCC1 SLAIN2 SGO1 MRE11 MNAT1 CDK1
HELLS NCAPG CENPA CDKN3 PACC1 SRSF10 CKAP5 KNTC1 SRSF2 ALMS1 ACTL6A CCNB2 VRK1 UBE2W ODF2 TPX2 SRP9 FDPS IDE HNRNPD NCAPH SLBP EME1 CCND1 LRRFIP1
ENO2 CMAS FBXO5 NEDD4L CEP350 PDZD8 MIS18A GINS2 UCHL5 LRRC40 ADK BUB1B TRA2B HMGB2 PCM1 KIF15 UTP18 TDRKH DTL HDGF HAUS3 DNA2 MCM10 MAGT1 PRC1
PRELID2 UTP14C MAGI3 ZMYND11 KPNA6 PNPT1 UBA6 RAD54L PDK1 ANAPC1 FBXO45 ELOVL6 PGK1 ANKRD36 PRIM1 KLF6 MELK POGZ CACUL1 EXOSC9 NUP155 NDC1 GLE1 PLK4 ATG12

Down-regulated or lower (250):
ETNK2, APEH, INTS5, PTPRF, ANKRD11, MRAS, KCNAB2, NAT9, SCO2, PRDX5, MAGED1, ANPEP, SPATA20, STX4, HMOX1, ZYX, HSF1, ARL6IP4, GNA12, NDUFV1, TMEM63B, NRBP2, DGLUCY, CHCHD10, IL11RA,
GSDMD, TNK2, FKBP8, CAPN1, MYO18A, BAHD1, TOP1MT, PCGF2, TUSC2, OTUB1, BATF2, ENTREP3, PHB1, ITPA, TGFB1, CD2BP2, CERCAM, PLXNA1, PSMB10, SECTM1, SHISA5, TPCN1, SLC27A4, RIN3, EXOC7,
PIGS, SLC10A3, ZNHIT1, LY6E, CORO1B, PPP1R9B, LDLRAP1, DDR1, ZFTRAF1, PGLS, C19orf53, HGH1, CHPF2, IKBKE, TRUB2, CCDC106, VARS1, NOL6, SUFU, ECHS1, TNRC18, RABAC1, WDR81, RALGDS, VPS18,
SHROOM2, SURF6, RNF25, FAU, CEACAM19, SHC3, HSPG2, LZTR1, IFI35, TP53I3, MLXIP, PITPNM1, PKP3, ANGPTL4, NME4, ISYNA1, NKIRAS2, SLC35C1, IP6K1, L3MBTL2, SQSTM1, STAT6, SMOX, DHX37, HMOX2,
TSSC4, MXRA8, VPS16, ANK2, PAQR7, MRM1, PDLIM7, SERPINH1, WBP1L, SIRPA, APOBEC3F, GSTK1, DLG5, ADISSP, PLD3, PTDSS2, PCBP4, B4GALT2, POLR2I, FAH, NCDN, TMED3, AP5Z1, CDC37, BLCAP,
MNT, MAPK12, GPR137, MGAT4B, RTL10, NADSYN1, ECE1, ARL2, SLC25A22, BAK1, HLA-E, LRP10, OLFML3, PYGB, CDK5, SYNGR2, DPH2, GNL1, B3GAT3, CASP1, SLC25A39, ZC3H7B, RPL19, TEX264, ZFAND3,
CD74, SLC39A13, SSR4, RPL36, TAPBP, TWF2, PARP10, BCAP31, JMJD4, USP20, MIR1915HG, RACK1, LGALS3BP, ARHGAP1, ATP13A1, MUL1, TNS3, NLRC5, COL4A6, TLN1, CD14, AGPAT3, SOX13, MYL5, MOV10,
LRRC41, PDK2, UBXN1, AKT1S1, BCAR1, MED29, BCL7C, LYPLA2, ABHD16A, ELOB, MEX3A, KMT2D, CKAP4, PRKAR1B, MFN2, WDR45, CRIP1, PSAP, ABHD14B, PIK3R2, CD68, UROD, GUK1, TAPBPL, SEC61A1,
DEAF1, RPL28, TK2, SDC1, TMEM127, CALCOCO1, RNH1, ORAI1, PPM1F, CABLES1, FAAP100, BMP1, UNC45A, GPX1, ATXN7L3, ZNF513, ARSI, FLYWCH1, RRP12, ATP6V0B, NDUFB10, ATP6V1F, MTX1, FBXL19, TET3,
EME2, TRAPPC14, STK40, TMEM132A, WIPI2, SERPINE2, GLYR1, ANXA6, TLE5, FPGS, ZFHX2, UBE2L6, HPS1, IPO13, DNAH1, RPS10, C12orf57, PRDM11, AP2A2, GMIP, TWNK, RPL8, MAN2B2, RFXANK, ATP13A2

Gene list: Reciprocal Cyclin D1 Hnf4Α GSE146053 1
Study: GSE146053
